Organism: Homo sapiens
Source: Harmonizome dataset LINCS L1000 CMAP Signatures of Differentially Expressed Genes for Small Molecules
Set type: small molecule perturbation
Association: gene-small molecule associations by differential expression of gene following small molecule perturbation
Measurement: gene expression by L1000 assay

Increased expression (48):
1060P11.3, AURKA, BCL11A, CA12, CD36, CD9, CEACAM1, CGA, CSRP2, DUSP6, ESR1, F2RL1, FABP4, G0S2, GALNT6, GHR, GNB5, GSTA1, H2AC6, H2BC12, H2BC12L, H2BC5, H2BC6, H2BC7, H2BC9,
H3-3B, ICAM3, ITGA6, JMJD6, KLF10, KLF6, LPAR2, MX1, NR4A2, PTGS2, RBP1, RNASE1, SCGB2A1, SERPINB1, SMTN, SOX9, SPINT2, TFF1, TFF3, TSPAN13, VAV3, ZFP36L2, ZNF91

Decreased expression (45):
TP53 CXCL13 COL5A2 THY1 DCN HLA-DQA1 LAMB1 PRKACB LAPTM4B NPDC1 IGFBP7 CYP1B1 TFDP1 GTPBP8 PTGDS PRAME SULF1 CPD HERPUD1 MAGEA3 CHN1 TMEM97 SEMA3C MMP7 EFEMP2
TSPAN4 TSPYL5 RAD23B BIRC3 VCAN CRISPLD2 IL6ST CTSK C1S SRSF6 MAGEA6 CXCL12 CIRBP HSP90B1 MXRA5 MOXD1 GGH IL1R1 USP22 AEBP1

Set: BRD-K93747373_HG-5-113-01_HS578T_24_h_3.33_um
